Organism: Homo sapiens
Source: Enrichr library LINCS L1000 Chem Pert Consensus Sigs
Set type: genes differentially expressed after treatment with a drug or compound
Resource: https://maayanlab.cloud/sigcom-lincs/#/Download

Up-regulated or higher (248):
A2M ABITRAM ACSL1 ACTG2 ACTN1 ADA ADARB1 ADCY2 ADI1 AKAP12 APBA2 ARG2 ARHGDIB ARPP19 ASAP2 ASPN ATXN1 BAD BAZ1A BIN2 BMI1 C1QTNF3 C3 CARMIL1 CASP10
CASP4 CCNB1IP1 CCNE2 CD2AP CD7 CD99 CELSR1 CENPU CETN2 CHD1 CHEK1 CHFR CHPT1 CHST1 CKAP4 CNN1 CNOT6 COL4A6 COL7A1 CORO1C COTL1 CP CRYM CSGALNACT1 CXCL14
CYP1A1 CYP1A2 CYP1B1 CYTL1 DAD1 DAPK1 DCUN1D4 DDX10 DEPTOR DES DNM1L DNTT DSCC1 EAPP EIF5A ELP1 ENC1 EPB41L4B EREG EXT1 FAM13A FAM171A1 FERMT2 FEZ1 FGFR3
FHL1 FILIP1L FKBP1A FLNA FNBP1 FOSB FOXC1 FUT9 FXYD2 FZD6 GALNT1 GALNT3 GALNT7 GANAB GFAP GIMAP6 GLIPR1 GNA15 GNAQ GOLM1 GPM6A GRB7 GUCY1B1 HBB HBD
HEBP1 HLF HMG20B HOMER2 HOXB2 HPD HSD17B6 IDH2 IFI44 IFI44L IFIT1 IGLL1 IKBKE INPP5A INSIG2 ISG15 ITGA4 ITGA8 ITGAE ITGB3BP ITM2A IVNS1ABP JAG1 KCNJ16 KCNMB1
KLK3 KRT13 KRT6A KRT7 KRT81 LAMA5 LCN2 LEF1 LGALS1 LPAR6 LY6D LYN LYPD3 MAL MAN1C1 MAP7 MDFIC MFAP5 MLF1 MMP10 MOCOS MPO MUC16 MYH10 MYOC
NACC2 NCOA4 NETO2 NFIB NKX3-1 NME4 NMU NPR3 NRN1 NTRK2 OAS3 PACSIN3 PARP2 PAX6 PAX8 PCSK5 PDGFC PDLIM3 PDZK1IP1 PEA15 PECR PFKP PIEZO1 PIGB PLA2G4A
PLAC8 PLEKHO1 PLN PMEPA1 PRKCB PRPF4 PTGER4 PXDC1 RAD51 RASGRP1 RBM14 RFC5 RGS20 RHBG RIN3 RNF138 RNF144A RNF167 RPL10 RPS4Y1 RRM2 RRP12 RRS1 RTN3 S100A2
S100A7 SAMD4A SDC1 SDR39U1 SELL SLC25A4 SLC4A4 SLC6A12 SMAD1 SMAD3 SMC1A SMC2 SOCS2 SORBS2 SORL1 SPEN SPON1 SRC SRGN ST6GALNAC5 STAM TACSTD2 TAOK3 TASP1 TBC1D8
TBC1D9B TCF21 TEX10 TJP2 TMEM268 TNC TNFAIP3 TNFAIP8 TPD52 TRIB3 TRIM14 TRIM44 TSPAN12 TTC9 UPK1B USP18 WT1 ZFPM2 ZNF134 ZNF266 ZNF274 ZNF586 ZSCAN18

Down-regulated or lower (244):
ABCA3 ACOT7 ADAMTS1 ADGRG2 ADIRF AK1 AKR1C3 ALOX5AP ANXA9 APOD ASS1 AUTS2 BCAM BCL3 BRD4 BST2 BTG3 BTK C2CD5 C9 CA12 CACNA1D CACNA2D2 CALCA CCL2
CD81 CD9 CDC42EP4 CDH17 CDO1 CEACAM1 CEACAM5 CEMIP CEP57 CGA CHAC1 CITED2 CLIC5 CLU COL6A1 COL6A2 COL6A3 COX7A1 CPM CREG1 CRK CRP CSF2RB CST1 CST3
CST4 CTSE CTSH CX3CR1 CXCL1 CXCL13 CXCL2 CXCL3 CYB5R2 CYP4B1 DIRAS3 DKK1 DMAC2L DMTF1 DNAJA3 DNAJB6 DOK5 DPYSL2 DST DYNLT3 ECM1 EGR2 EHD3 ELOB EMP2
ENPP1 ENPP2 EPB41L3 EZR FADS3 FBP1 FCGRT FGG FN1 FTH1 FUT1 GAS6 GATA6 GJA1 GOLIM4 GSPT2 GSTK1 GSTM3 GSTP1 GULP1 HAL HEPH HPGD HSD17B11 HSPA2
HSPH1 ID2 IFI27 IFI30 IGFBP4 IGFBP6 IL17RB IL1R2 IL6 JAM2 KCNE4 KCNK3 KLK10 LAMA3 LGALS4 LPIN2 LSAMP LTBP1 LUM LXN MAF MAGED2 MAMLD1 MATN2 MBNL2
MBOAT7 MED13 MFGE8 MIA MINDY1 MME MMP19 MMP3 MOSPD1 MOXD1 MPZ MT1M MYBPC1 NAT1 NEFM NIT1 NR2F6 P4HTM PAPSS2 PFKM PKM PLA1A PLAAT3 PLS1 PMP22
PODXL POSTN PPBP PPP1R13B PRKAR2B PRSS3 PSG5 PTER PTGDS PTPRE PTPRO RAB13 RAB4B RABAC1 RARRES2 RECK REEP1 RELB REX1BD RGS13 RGS4 RHBDF1 RPL39L RPP38 RPS27L
RPS6KA1 RTN2 RXYLT1 SDC4 SEL1L3 SELENBP1 SELENOP SEMA5A SERPINA1 SERPINA3 SESN1 SLC24A3 SLC39A14 SLCO4A1 SLIT2 SNAP25 SNX7 SPIB SPINK1 SPINT2 ST3GAL5 STAP2 STC2 STXBP2 SULF1
SULT1C2 SYT1 TCIM TCN1 TDP2 TENT4A TFF3 TGIF1 THY1 TIMM22 TIMP1 TIMP2 TIMP3 TLK2 TLR2 TLR4 TMEM176A TMEM176B TNFRSF11B TNNT1 TNS3 TPM4 TREM1 TRIM2 TSPAN8
TST TTC39A TXNIP UGDH UGT2B15 UGT2B28 UGT2B4 USP13 VAMP1 VCAM1 VDAC1 VSIG4 WDTC1 WIF1 YWHAE ZBTB38 ZCCHC24 ZFAND6 ZYX

Set: Etofylline
